Gene list: MGS61 Human skel muscle dysf v ctl PMID 12471055
Species: Homo sapiens
Database: Enrichr library SysMyo Muscle Gene Sets
Study: PMID:12471055
Set type: genes differentially expressed in disease samples or models against controls
Resource: http://sys-myo.rhcloud.com/

Down-regulated or lower (13):
RAD23A, NEB, ZNF106, ALPK3, NXN, SCN1B, MYH7, CAP2, BTG2, GLUL, ANKRD23, ATP1B1, TTN
